Gene list: AE-89-KX47_0.1uM
Species: Homo sapiens
Database: Harmonizome dataset NIBR DRUG-seq U2OS MoA Box Gene Expression Profiles
Description: Dose=0.1uM (Novartis)
Set type: drug perturbation
Association: gene-drug perturbation associations by differential expression of gene following drug perturbation
Measurement: gene expression by RNA-seq

Increased expression (6):
- RRM2 (ribonucleotide reductase regulatory subunit M2)
- LSM7 (LSM7 homolog, U6 small nuclear RNA and mRNA degradation associated)
- THOC6 (THO complex subunit 6)
- PPP4C (protein phosphatase 4 catalytic subunit)
- ARF1 (ARF GTPase 1)
- STOML2 (stomatin like 2)

Decreased expression (2):
- RPL23 (ribosomal protein L23)
- JPT1 (Jupiter microtubule associated homolog 1)
